Silenced gene: CCDC153
Species: Homo sapiens
Database: CM4AI KOLF21J CRISPRi Gene Perturbation Atlas, Harmonizome

Up-regulated genes (240):
ACKR5, ADGB, AGBL1, AGR2, AKR1C2, AMER3, ANAPC2, APOC2, ARL5C, ARMH3, ARSF, ASCL2, ASCL3, ASGR2, ASTN2, ATP1A4, ATP5MF, BBX, BGN, BHLHA9, BLCAP, BRDT, C10orf105, C11orf91, C1orf202,
C20orf204, C2orf66, C5AR1, C6orf89, CACNG3, CAPZA1, CASQ1, CATSPERH, CCDC154, CCR9, CCZ1B, CD68, CD8B, CD96, CDH5, CDKN2C, CFAP300, CFC1, CHST14, CIMAP1D, CIMIP2B, CLDN22, CLEC12A, CLEC20A, CLEC9A,
CNTN6, CPXM2, CRB1, CRYBA4, CRYGN, CRYZ, CTXND2, DCST1, DEXI, DHH, DHX57, DLX3, DMRTB1, DNAAF1, EBF4, EBI3, EXD1, FABP2, FBXO39, FGFBP2, FGR, FOXC2, FOXG1, FSCN2, FXYD2,
GAD1, GAL3ST1, GFI1, GJA3, GP2, GPR21, GPR4, GRIN3B, GUCY2F, H1-10, H1-4, H2BK1, H3-7, HHATL, HMGA1, HRC, ICAM4, IGDCC3, IL17B, IQSEC2, IRF3, IRF4, ISL2, ITIH2, ITPKA,
IZUMO3, KCNA6, KCNE2, KCNG2, KDELR2, KIAA1755, KIF4B, KL, KLHL1, KLHL31, KLHL6, LGALS9, LOC122526780, LOC124903233, LRRC24, LRRC31, LRRC66, LRRC71, MARCHF9, MOV10L1, MRPS5, MS4A6E, MSX1, MUC6, MUSK,
MVP, MYF5, MYL10, MYL3, MYRF, NAA25, NAPSA, NELL1, NKX3-1, NLRP7, NUTM2D, OAZ3, OR13A1, OR52P1, OR56A5, OXGR1, OXT, PAIP2, PATE3, PAX3, PCSK1, PDE7B, PECAM1, PGA5, PGAP2,
PGM5, PHF14, PIP4K2B, PITX2, PKDREJ, PLAAT2, PLD6, PNLIPRP2, POLR2C, POU4F3, PRH2, PROZ, PRR18, PRRT4, PRRX1, PRSS51, PTGDS, PTGIR, PTPRD, RAG1, RAP2B, RDH8, RHAG, RHOXF2, RNASE7,
RSPH4A, S100A16, SAMD15, SCEL, SEC14L3, SERPINB2, SGCG, SIN3A, SLC10A6, SLC22A25, SLC22A6, SLC25A34, SLC38A3, SLC38A8, SLC39A8, SLC43A3, SLC6A1, SLITRK1, SMIM17, SMIM22, SMIM45, SMO, SMYD4, SNTN, SPATA22,
SPDYE17, STAG3, STARD13, STIMATE, SUV39H1, TAF7L, TAS2R5, TBATA, TBC1D28, TBX20, TBX22, TECTA, THPO, TLDC2, TM4SF4, TMC3, TMC8, TMEM151A, TMEM272, TMEM276-ZFTRAF1, TMEM31, TMPRSS11E, TMPRSS5, TNNI1, TRARG1,
UGT2A1, VAX2, VWCE, WFDC1, WFDC8, WIPF2, YPEL4, ZC2HC1B, ZMIZ2, ZMYM6, ZNF155, ZNF285, ZNF541, ZNF664-RFLNA, ZNF843
